GSE111247 14 V 10 TEMOZOLOMIDE HUMAN
Homo sapiens, Enrichr library RummaGEO DrugPerturbations 2025

Study: GSE111247
Set type: genes differentially expressed after treatment with a drug or compound
Resource: https://rummageo.com/

Up-regulated or higher (1299):
AATF, ABCB1, ABCD3, ABCE1, ABCF2, ABHD10, ACBD7, ACER3, ACOT7, ACSS1, ACTG1, ACTL6A, ACTR2, ACTR3, ADAMTS12, ADAMTS20, ADAMTS6, ADCY1, ADSL, AFG1L, AFG2A, AGFG1, AHCTF1, AIMP1, AJAP1,
AK1, AKAP12, AKIP1, ALCAM, ALDH1B1, ALX4, AMOTL1, ANAPC1, ANAPC15, ANAPC7, ANKLE1, ANKRD18A, ANKRD33B, ANKRD54, ANLN, ANO5, ANP32A, ANP32B, ANP32E, ANXA1, ANXA13, ANXA6, APAF1, API5, APOBEC3B,
APOLD1, AQR, ARHGAP11A, ARHGAP19, ARHGEF16, ARHGEF26, ARL4A, ARL6IP1, ARMCX4, ASCC2, ASCC3, ASF1B, ASPM, ATAD2, ATAD2B, ATAD5, ATP5F1B, ATP5F1C, ATP5MG, ATRX, ATXN10, AUNIP, AURKA, AURKB, BACE1,
BARD1, BAZ1A, BAZ1B, BCCIP, BCKDHB, BCLAF1, BCS1L, BDP1, BIRC5, BLCAP, BLM, BMP2K, BMP4, BMPER, BNC2, BOLA2-SMG1P6, BOLA3, BORA, BRCA1, BRD9, BRIP1, BRIX1, BTN3A3, BUB1, BUB1B,
BUB3, BZW2, C18orf54, C1QBP, C21orf58, C2CD3, C4orf46, C5, C5orf34, C5orf46, C8orf76, C9orf40, CAB39, CACYBP, CALD1, CALM1, CALM2, CALM3, CALN1, CAP1, CAPN2, CAPRIN1, CAPZA2, CASC3, CATSPERT,
CBL, CBX1, CBX5, CCAR1, CCDC14, CCDC15, CCDC150, CCDC152, CCDC18, CCDC34, CCDC47, CCDC50, CCDC77, CCDC85C, CCDC88A, CCL2, CCL26, CCNA2, CCNB1, CCNB2, CCNE1, CCNF, CCNH, CCNI, CCSAP,
CCT2, CCT3, CCT4, CCT5, CCT6A, CCT7, CCT8, CD109, CD33, CD44, CDC123, CDC20, CDC23, CDC27, CDC45, CDC7, CDCA2, CDCA3, CDCA4, CDCA5, CDCA7L, CDCA8, CDH13, CDK1, CDK14,
CDKN2D, CDKN3, CEBPA, CELF2, CENPA, CENPE, CENPF, CENPH, CENPL, CENPM, CENPP, CENPQ, CENPT, CENPU, CENPW, CEP128, CEP152, CEP20, CEP295, CEP55, CEP57, CEP57L1, CEP63, CEP72, CEP78,
CEP83, CEP85, CEP85L, CFAP99, CHAC2, CHAF1B, CHCHD3, CHD1L, CHML, CHRNA5, CIBAR1, CIP2A, CKAP2, CKAP2L, CKAP5, CKS2, CLASP2, CLN6, CLNS1A, CLSPN, CMC2, CNN2, CNN3, CNTLN, COASY,
COL25A1, COMMD10, COMMD3-BMI1, COPS2, COPS3, COQ2, CORO1A, CORO1C, COX5A, CPAP, CPSF2, CPSF3, CPSF6, CRY1, CS, CSE1L, CSTF1, CSTF2, CSTF3, CTDSPL2, CTNNAL1, CTNNBL1, CTPS1, CTR9, CUL1,
CWC27, CYTH3, DARS1, DARS2, DBF4, DCAF13, DCDC2, DCP2, DCPH1, DCPS, DCTN3, DCTPP1, DDAH1, DDHD1, DDX18, DDX39B, DDX47, DDX50, DEK, DENR, DEPDC1, DEPDC1B, DHDDS, DHODH, DHX15,
DHX29, DHX9, DIAPH3, DKC1, DLGAP5, DLST, DNA2, DNAJA2, DNAJC5, DNAJC6, DNAJC7, DNAJC8, DNAJC9, DNMT1, DOCK2, DOCK7, DONSON, DPF1, DQX1, DR1, DTYMK, DYNLT1, DZIP3, E2F1, E2F8,
EARS2, EBNA1BP2, ECT2, EDIL3, EDN1, EDN2, EDRF1, EEA1, EED, EEF1B2, EFCAB11, EFEMP1, EIF1AX, EIF2B3, EIF2B5, EIF2S1, EIF3A, EIF3E, EIF3M, EIF4A1, EIF4A3, EIF4E, EIF4G2, EIF5A2, ELAC2,
ELANE, ELAVL1, ELAVL2, ELL2, ELOC, ELP4, ELP5, EMC8, EME1, ENAH, ENKUR, ENO3, ENOPH1, EPB41L1, EPHA5, ERCC2, ERCC6L, ERI1, ERI2, ERLIN1, ESCO2, ESD, ESF1, ESPL1, ESYT3,
EWSR1, EXO1, EXOG, EXOSC10, EXOSC2, EXOSC8, EXOSC9, EZH2, FAF1, FAIM, FAM120A, FAM204A, FAM216A, FAM228A, FAM76B, FAN1, FANCA, FANCB, FANCD2, FANCD2OS, FANCG, FANCI, FANCM, FARSB, FAT4,
FBL, FBLN5, FBXO43, FBXO45, FBXO5, FERMT2, FGFR1OP2, FIGN, FIGNL1, FIRRM, FKBP3, FKBP4, FLG, FLG2, FOXF2, FRG1, FRMD3, FSBP, FTSJ1, FUBP1, G2E3, GBP1, GEMIN5, GEN1, GGCT,
GGH, GHSR, GINS1, GINS4, GLI3, GLIPR1, GLIPR1L1, GLRB, GLS2, GLYR1, GMCL1, GMPS, GNAI1, GNAI3, GNB1, GNPAT, GNPDA1, GNRH1, GOLM1, GPATCH11, GPATCH4, GPBP1, GPN3, GPR39, GPSM2,
GRPEL1, GSPT1, GSTCD, GSX2, GTF2A2, GTF2F2, GTF3A, GTF3C3, GTPBP4, GULP1, GXYLT2, H2BC12L, H4C15, HADH, HARS1, HASPIN, HAT1, HAUS3, HAUS5, HAUS6, HAUS8, HDAC2, HDGF, HEATR1, HEG1,
HELLS, HELZ, HEXIM1, HIF1A, HIRIP3, HIVEP1, HJURP, HLTF, HMBS, HMGB1, HMGB2, HMGN1, HMGN2, HMMR, HNRNPA0, HNRNPA1, HNRNPA3, HNRNPAB, HNRNPC, HNRNPD, HNRNPH1, HNRNPK, HNRNPL, HNRNPLL, HNRNPM,
HNRNPR, HNRNPU, HOOK3, HOXA3, HPRT1, HPS5, HSF2, HSP90AA1, HSP90AB1, HSPA4, HSPA4L, HSPD1, HSPH1, HYI, ICE2, IFT81, IGFBP6, ILF2, ILK, IMP4, IMPDH2, INCENP, INHBB, INTS13, IPMK,
IPO11, IPO5, ITGB1BP1, ITGB2, ITGB3BP, ITPR2, ITSN1, JADE3, JPT1, KARS1, KATNA1, KAZN, KBTBD8, KCNV1, KHDRBS1, KIAA1328, KIAA1586, KIF11, KIF14, KIF15, KIF18A, KIF18B, KIF20A, KIF20B, KIF22,
KIF23, KIF2A, KIF4A, KIF5C, KIFC1, KLF5, KLHL23, KNL1, KNSTRN, KNTC1, KPNA2, KPNA4, KPNB1, KRT80, KRT9, L2HGDH, LACTB, LAS1L, LCORL, LDHA, LDHB, LDLR, LGALS1, LHFPL6, LIMA1,
LIN9, LMNB1, LMNB2, LONP1, LPL, LPP, LRIF1, LRPPRC, LRR1, LRRC40, LSM12, LSM14A, LSM2, LSM4, LSM5, LTV1, LUC7L3, LYAR, LYPD1, MAD2L1, MAGOHB, MAP3K4, MAP3K7, MAP7D3, MAPRE1,
MATN3, MBLAC2, MBTPS2, MCM10, MCM4, MCM8, MED12, MED14, MED30, MELK, METAP1, METAP2, METTL3, MICB, MICOS10, MIER3, MIS18A, MITF, MIX23, MKI67, MKLN1, MMS22L, MNAT1, MND1, MNS1,
MPG, MPHOSPH6, MPHOSPH9, MRE11, MRM2, MRPL1, MRPL11, MRPL18, MRPL21, MRPL24, MRPL3, MRPL32, MRPL35, MRPL37, MRPL39, MRPL40, MRPL42, MRPL47, MRPL58, MRPS22, MRPS27, MRPS30, MRPS31, MRPS35, MRPS5,
MRPS9, MRTO4, MSL2, MSRB3, MTA2, MTBP, MTERF3, MTF2, MTFR2, MTHFD1, MTMR2, MTMR6, MTREX, MTRF1L, MTRFR, MTRR, MXD3, MYBL1, MYBL2, MYCBP, MYL12A, MYL12B, MYL6, MYLK2, MYO19,
MYO1B, MYOF, MZT1, NAA15, NACA, NAP1L4, NARS2, NAT10, NAV2, NBPF19, NCAPD2, NCAPG, NCAPG2, NCAPH2, NCBP1, NCBP3, NCOR1, NCOR2, NDC1, NDC80, NDUFA9, NDUFS4, NECAB1, NEDD1, NEDD4,
NEFL, NEGR1, NEIL3, NEK2, NEK6, NEMP1, NES, NETO2, NF2, NFIB, NFYB, NGDN, NIFK, NIPBL, NKTR, NLN, NME1, NME1-NME2, NMT2, NOB1, NOC3L, NOL11, NOL6, NOL8, NOM1,
NOP14, NOP16, NOP2, NOP56, NOP58, NPAS4, NPM1, NPR2, NPY4R2, NSA2, NSD2, NUDC, NUDCD1, NUDT21, NUF2, NUFIP1, NUP107, NUP133, NUP155, NUP160, NUP188, NUP205, NUP35, NUP37, NUP43,
NUP54, NUP58, NUP85, NUP88, NUP98, NUSAP1, NVL, NXPH2, OARD1, OBI1, ODF2, OIP5, OLA1, OLR1, OPN3, OR2T6, ORC5, OSBPL5, OSGEPL1, OTULIN, OTULINL, OXCT1, PA2G4, PAAF1, PAICS,
PAK1IP1, PALS1, PARP2, PARPBP, PAWR, PAXBP1, PBK, PCBD2, PCDH7, PCLAF, PDCD11, PDCD2, PDCD5, PDCD7, PDCL3, PDE7A, PDGFB, PDGFD, PDHX, PDLIM1, PDLIM5, PDS5B, PDSS1, PEG10, PFN1,
PGAM5, PGAP1, PHB1, PHB2, PHF10, PHF19, PHF6, PHIP, PICALM, PIEZO2, PIF1, PIGK, PIMREG, PINX1, PITRM1, PKMYT1, PKN2, PKN3, PKP4, PLAC1, PLCXD1, PLGRKT, PLK1, PLK4, PLOD2,
PLRG1, PLXNA4, PM20D2, PNN, PNO1, POC1A, POGLUT3, POLA1, POLA2, POLE, POLE2, POLE3, POLH, POLK, POLR1A, POLR1B, POLR1E, POLR1F, POLR1G, POLR2D, POLR3K, PORCN, POTEF, PPA1, PPIA,
PPID, PPIH, PPIL1, PPIL4, PPIP5K2, PPM1B, PPM1D, PPM1G, PPP1CC, PPP1R12A, PPP2CA, PPP2R5D, PPP2R5E, PPP3CB, PPP4R3A, PPP4R3B, PRC1, PRDX5, PRELID1, PRIM1, PRIM2, PRKAA1, PRKAG2, PRKCI, PRKD3,
PRKDC, PRKG1, PRPF18, PRPF19, PRPF38A, PRPF38B, PRPF4, PRPF40A, PRPS1L1, PRPS2, PRR11, PSMA2, PSMC3, PSMC3IP, PSMC6, PSMD6, PSMD9, PSMG1, PSPC1, PSRC1, PTCD3, PTDSS1, PTGES3, PTMA, PTPN14,
PTPRQ, PUS7, PXMP2, PYDC1, QRFPR, QSER1, QTRT2, RAB21, RAB33B, RAB8B, RACGAP1, RAD18, RAD21, RAD51, RAD51AP1, RAD54B, RAD54L, RAI1, RAN, RANBP1, RANGAP1, RARS1, RASSF8, RBBP8, RBFOX2,
RBM17, RBM20, RBM24, RBM25, RBM27, RBM3, RBMS3, RBMX, RCC1, RCCD1, RECK, REXO5, RFC2, RFC3, RFC4, RFC5, RFT1, RFX3, RHEB, RIOX2, RLIG1, RMI1, RNASE7, RNASEH1, RNASEH2A,
RNASEH2B, RNF138, RNF141, RNF34, RNPS1, ROCK1, RPE, RPF1, RPF2, RPIA, RPL10A, RPL12, RPL14, RPL21, RPL22, RPL22L1, RPL3, RPL32, RPL36A, RPL38, RPL39, RPL41, RPL7, RPL7L1, RPP40,
RPS2, RPS24, RPS26, RPS3A, RPS4X, RPS6KB1, RPS7, RPSA, RRM1, RRM2, RRP15, RRS1, RSBN1L, RSL24D1, RSPO3, RSRC2, RSU1, RTKN2, RTTN, RUMY1, RUMY2, RUMY3, RUMY4, RUNDC3B, RUNX3,
RUVBL1, RWDD1, RWDD4, RYBP, RYR3, S100A14, S100A2, SAAL1, SACK1D, SACS, SAE1, SAP30, SAPCD2, SARNP, SASS6, SCAI, SCLT1, SDHAF3, SDHB, SEC24B, SEMA3A, SENP1, SENP6, SEPHS1, SEPTIN11,
SEPTIN2, SERBP1, SERTAD2, SET, SETD3, SEZ6L, SF3A3, SF3B3, SFXN2, SGO1, SGO2, SHCBP1, SHLD3, SKA1, SKA2, SKA3, SKP1, SLC25A15, SLC25A17, SLC25A19, SLC25A2, SLC25A21, SLC25A3, SLC25A43, SLC39A2,
SLC43A3, SLC46A3, SLC4A7, SLIT2, SMAP2, SMARCA5, SMC1A, SMC3, SMC4, SMC6, SMCHD1, SMG1, SMURF2, SNAPC1, SNAPC3, SNRNP25, SNRNP40, SNRNP48, SNRPA, SNRPD2, SNRPE, SNRPF, SNRPG, SNX5, SORD,
SOX11, SPAG5, SPATS1, SPC24, SPC25, SPDL1, SPOPL, SRF, SRPK1, SRRM1, SRSF1, SRSF10, SRSF11, SRSF2, SRSF3, SRSF7, SSB, SSRP1, SSUH2, ST3GAL5, STARD3NL, STIL, STIP1, STRIP2, STXBP6,
SUCLG1, SUCLG2, SULF2, SUMO2, SUN1, SUN2, SUPT16H, SUSD2, SUV39H2, SVEP1, SYNCRIP, TAB2, TACC1, TACC3, TAF15, TAF3, TAF4, TAF5, TAF9B, TAGLN2, TARDBP, TATDN1, TBC1D12, TBC1D31, TBK1,
TBP, TBPL1, TCERG1, TCOF1, TCP1, TDP1, TEAD1, TEAD4, TET1, TFAM, TFAP2C, TFDP1, TGIF2, THAP12, THNSL1, THOC1, THOC2, THOC7, TIAL1, TICRR, TIMCC, TIMELESS, TIMM21, TIMM9, TIPE1,
TIPIN, TJP2, TLK2, TMEM106C, TMEM116, TMEM176A, TMEM176B, TMEM225B, TMEM237, TMEM45A, TMEM74B, TMPO, TMX3, TNFRSF11A, TNPO2, TOMM20, TOMM20L, TOMM5, TOMM70, TOP2A, TPD52, TPM1, TPM3, TPM4, TPX2,
TRA2A, TRABD2A, TRAF5, TRAM2, TRAP1, TRAPPC11, TRIM59, TRIP13, TRIT1, TRMT44, TRMU, TRUB1, TSEN54, TSHB, TSPAN2, TSR1, TTC21B, TTC27, TTC9C, TTF2, TTK, TTL, TUBA1B, TUBA1C, TUBB,
TUBB4B, TUBB6, TUBG1, TUBGCP3, TUBGCP4, TWF1, TXLNG, TXNDC17, TYMS, U2AF1, UACA, UBA2, UBE2C, UBE2G1, UBE2G2, UBE2I, UBE2N, UBE2S, UBE2T, UBE3A, UBE3C, UBIAD1, UBQLN1, UBR5, UCHL5,
UGP2, UHRF1, UHRF2, UPF2, UQCRC1, UQCRC2, URB2, USP13, USP14, USP24, USP45, USP47, USP7, UTP14A, UTP20, UTP4, UTP6, UXT, VAMP7, VANGL1, VARS1, VBP1, VCAM1, VCL, VDAC1,
VDAC2, VDAC3, VGLL3, VKORC1L1, VPS29, VPS45, VPS72, VRK1, WDFY3, WDHD1, WDR1, WDR12, WDR3, WDR35, WDR36, WDR46, WDR5, WDR62, WDR74, WDR75, WNK1, WNK3, WNT5A, WRAP53, WWC1,
XPO1, XRCC1, XRCC2, XRCC5, XRCC6, YBX1, YEATS4, YWHAE, YWHAH, YWHAQ, YY2, ZBTB18, ZBTB35, ZC3H8, ZCCHC4, ZFAND1, ZFHX4, ZFP91, ZFR, ZGRF1, ZNF100, ZNF107, ZNF138, ZNF207, ZNF22,
ZNF273, ZNF311, ZNF331, ZNF354C, ZNF385B, ZNF519, ZNF530, ZNF654, ZNF675, ZNF681, ZNF682, ZNF695, ZNF714, ZNF738, ZNF778, ZNF85, ZNF850, ZNF92, ZNG1E, ZNHIT6, ZRANB2, ZRANB3, ZW10, ZWINT

Down-regulated or lower (734):
WBP1 MYO1E FBXO42 ITPA BAZ2B MAP1LC3A MON1B TMEM260 ZBTB22 RNF185 RGS14 MED9 TRANK1 FRMD8 DENND6B TNFRSF25 CCDC9 MAGED1 SH2B1 CD63 SLC36A1 RETREG3 IGFBP2 RHOQ ARHGAP4
ZNF513 FOXO3 TMEM127 FLRT3 PSENEN DNAJC16 PEF1 ZDHHC5 RTL8A FGF13 CASTOR1 DDIT4L MAGIX TRAF3 MAGED2 GPR153 ARHGEF19 CDH5 RABGGTA TPRG1L INSL6 TP53RK TAMALIN ZNF707 IL34
CCER2 SMPD2 ALG2 MGA MOSPD2 MINK1 ARPC1B TIGD6 SEPTIN12 NRBF2 ARSG PRDX5 COMMD5 DNAJC10 ENTPD4 PPP2R5B RORA TMEM43 TTC28 DNAJC5 WASHC2A CREB5 WDR6 ATP6V1F DNPEP
GPR157 APOA4 CALCOCO1 ADPRM SKIC2 SCAMP2 NAMPT LMF1 NPRL2 ZBTB4 TNFRSF14 PLXNB1 EFHD1 CDC42EP5 HS1BP3 SNAP47 PPIC PTPN23 CHD6 IFNGR1 ZNF77 BCL11B DUSP3 DNAJB2 SCAMP3
SNX33 CLDN12 TMEM51 SORCS1 IFT70B TMUB2 TULP1 LYSET RAB4B QPCTL CLCN7 JOSD1 ERC1 LDLR MGAT4B KLHDC7B PLAC9 DOK1 ATP6V1C1 CCS WASHC5 BTN3A2 BEX2 TTC34 SGSH
GNS SNTB1 WWP2 WBP2 TMEM208 CES2 MAPK8IP2 GBA1 CYREN THEMIS2 ZNF425 UBAC2 TMEM219 UBXN6 TMBIM1 DHCR7 YIPF5 MVB12A GPR108 NQO2 NBPF11 CNIH3 GLYCTK TSC22D3 NUPR1
MED29 PCDHA10 TEX12 TTC21A CXXC1 KLC4 EEIG1 DXO FGFBP2 KRTCAP2 ASXL3 MMP10 GPAM STK11IP STRC DHRS7 TXLNA SERINC3 SGCZ PLCH1 RIMS3 INPP5A PGAP3 DIRAS3 RFFL
USP19 H2AC4 RETREG2 TBC1D22A SLC15A4 SHISA4 MOGS CYB561D2 ZNF396 TRMT112 CDK20 STAT5A PLEKHG4 OVCA2 TACC2 PHOSPHO1 CPB1 PAPSS2 SCARB2 BET1L C9orf72 MBOAT7 TEX264 PIP4P2 SLC16A13
SLC35C1 RBL1 TMEM131 CYBRD1 EXTL3 MMP24OS ABHD6 CCDC97 FABP3 GNPTG TM9SF2 HOXB4 OCEL1 YIPF2 CNNM3 PACS2 C19orf12 RASD1 LRP10 BORCS5 ENDOV B9D1 ZFYVE9 MYL5 ANAPC16
ARMCX3 SLC38A3 NAA80 SLC2A10 ATG16L2 RNF103 SOS2 HDAC5 SLC35H1 RAB22A CST3 ZNF646 OLFML1 PDP2 CLCNKA SLC9A8 CDHR1 ARHGAP24 SALL1 SEPHS2 LZTS3 IFT70A FTH1 SREBF1 TRIM56
JADE2 WDR81 RNASE4 SPATA24 SNAI3 YPEL3 RAB31 GLMP PHC1 CNPPD1 MOK NPC2 FYCO1 NLRP3 GGT7 CLN5 CYSTM1 SCRN2 ORAI2 PNKD DDX19B SLC25A45 WIPI1 ZFAND4 ENTREP3
PCED1A COMMD7 CDIPT LHPP ECM1 TBKBP1 SLC33A1 GMPPA COPG1 JMJD4 RELB LDHD TRIM39 TMIE KIF1A LONRF1 NATD1 RNF224 CLCN6 HMCN2 UFC1 LENG9 ANKMY1 ATP6V1E1 LECT2
SQSTM1 NEU3 SRD5A3 UPK1B IL17RC CREB3L4 MICA SMIM3 MEIS3 LAMTOR4 NAGK TMEM140 EXD3 DAZAP2 ZFYVE27 ADAM33 TRAPPC12 MAPK7 FNDC11 TMEM150A TAPBP GID4 SH3PXD2A TCTA KCP
RCAN2 FYN GALNS PIP4P1 ZBED3 TRIM41 SUMF2 SLC26A9 PRB2 SLC2A11 LGMN APBB3 SERF2 CELSR3 PDIA2 IL17RA SYT14 FGFR1 TMEM179B IL1R1 ANXA11 B3GNT9 PLEKHG5 MAU2 RELA
HEY1 KLF11 JTB ZNF471 PIK3R2 FAM110B DPM2 GRIA1 JAK2 TMEM214 APOL1 FCGRT HELT SWSAP1 PLD3 ACD PROB1 SERPINI1 FYRD1 TLCD1 ADAM17 INPP5K EMID1 B3GAT1 TBC1D4
U2AF1L4 SLC48A1 SV2A STARD3 SUPT5H CDK9 IL2 THTPA PRXL2A IDUA WDR45 EGFL7 ZMYND8 AKAP13 SUSD6 DRC3 SLC41A2 SLPI IQSEC2 CAB39L HSDL1 CIB1 PPM1M SEC61A1 ZNFX1
BTBD9 HCN3 TRIM2 PRR13 UBA7 CHMP1B IGSF22 CYBA CERT1 FOXO4 RBMX BSDC1 CBR1 EVC RELL1 C2orf81 RNF187 BTN3A3 FCHSD1 UBC DCDC2B TNFRSF21 CYP27A1 SULT1C4 RALGDS
PTPRD NBPF15 CHST15 JUN ELFN1 PPP1R11 TMEM8B CTNS SPRING1 ITM2C TBC1D19 NFKBIE ARRDC2 SYNGAP1 PARVG PHF1 SARAF YIPF1 SLC15A3 PINK1 FDPS IQCE UNC13A NUDT14 PLEKHG1
ITGA6 DNASE2 STT3A GAB2 SHFL TBC1D17 NPBWR2 SOCS1 PLA2G15 AKR1A1 FICD ISG20 NGRN XKR6 PNMA2 GOLGA2 GLTPD2 MTX1 ZBTB47 STXBP1 GHDC PCDHGA10 IL1A MARVELD1 VIPR2
NPC1 VEGFB PCDHGB1 ATP6V0A1 RPP38 TLCD2 PPM1N PFKFB2 WHR1 ZNF783 CYFIP1 HSD17B14 FADS2 TBL2 GPR158 AHNAK2 ERP29 DHX40 DMRTC2 LIPC PLXNC1 HEXA SAT2 GAL3ST3 VAT1
DTX3 SCGB1D1 ABHD4 RTN2 GNPDA1 LRATD1 SCARF1 URI1 POLD4 DCX BLOC1S4 DEPTOR PJA1 CCSER2 NAPSA FMNL3 PCNX4 FASN SLC37A1 ATP6V0D2 ORAI3 DMAP1 CDCP2 CCKAR ZDHHC14
OLFML2A RAB43 RNASEK UMAD1 NAGLU CTHRC1 C16orf54 PLA2G4C FKBP9 SH3BP5L TOMT KIAA1671 DPH1 DHDDS TMEM35B IFT43 MAP4 ITPKC HARBI1 WASHC2C PDK3 USP54 SLC38A6 GORASP2 MANSC1
GCC1 SREBF2 HIP1R SCD MCOLN1 CC2D1B SLC17A5 OS9 TMEM87A FKBP2 DENND10 CSTB A1BG GPR37 VPS37C RABAC1 VPS18 STK36 INPP5J ABTB1 SLC49A4 DCTN1 RELL2 BCL2L1 SLC35F6
DDR1 CSRP1 TOM1 ARHGAP9 SNUPN AP5S1 GPAT3 HTR7 M6PR ZFPL1 PI4K2A IKZF4 LRRC37A3 SLC35B2 BAG6 PGBDF TMEM63A CORO1B ULK3 HSF4 IFI35 TANGO2 CYTH2 DRC9 SMPDL3A
AIFM2 ARHGEF3 PELI3 PLPP5 NTRK2 NUMA1 PHLDB3 ECH1 KDELR3 CTSA ARAP1 ZFP41 YIPF3 PHYH BSCL2 RUBCN LAMP1 SNX9 LRP12 FBXO10 CYB561 HEMK1 SEC31A TMPRSS9 GPRC5C
SMG8 WLS GRN RRAGC GJB3 ARF5 PLEKHM1 ATP6V0E1 KLF3 TP53 PLEKHB1 KCTD11 ZNF19 PDXK TMCC3 SLC12A6 LGALS9C ACBD3 CCL17 BEX4 CMIP RHBDD2 PRKD2 USP20 ZNF687
PIK3IP1 PCDHGB7 PALM3 LYPD5 FAM219A GPR137 SPIRE2 NR1H2 N4BP1 DOLK G6PC3 DNAAF9 COA3 PIK3AP1 KDSR CNOT10 PCSK9 MAP2K6 KIAA0513 OGFOD2 GPANK1 LMTK1 PRKAR2B ACAP1 SLC66A1
BBOF1 RNF13 NICN1 TP53INP2 PGGHG SND1 VPS13C KIAA1549 ARHGAP12 CHCHD5 MTHFR HACL2 NFKB2 ZNF517 SPATA20 TPBG VGLL4 TP53BP1 AXIN1 SLC10A6 ARMC7 TNIP1 CORIN DNAJB12 CDH12
SMIM29 MACROH2A2 ITM2B C1QTNF6 BTN3A1 ATP6AP1 CLN3 CUL7 SLC38A7 GFRA3 MATK KATNIP ALG12 RTN4RL1 CASP5 TREX1 NRSN2 TBC1D10A PTPRH APOL2 RING1 SLC4A11 FBXO38 KIF13B KRT76
CACFD1 C17orf100 PCDHB8 OCLN AAAS KXD1 FAM227B ZSWIM8 GPR107
